Organism: Homo sapiens
Source: Harmonizome dataset CMAP Signatures of Differentially Expressed Genes for Small Molecules
Set type: small molecule perturbation
Association: gene-small molecule associations by differential expression of gene following small molecule perturbation
Measurement: gene expression by microarray

Increased expression (99):
- ACO2 (aconitase 2)
- ACP3 (acid phosphatase 3)
- ADAM5 (ADAM metallopeptidase domain 5 (pseudogene))
- ADAMTS5 (ADAM metallopeptidase with thrombospondin type 1 motif 5)
- ADGRV1 (adhesion G protein-coupled receptor V1)
- ALDOB (aldolase, fructose-bisphosphate B)
- APOL2 (apolipoprotein L2)
- ARG1 (arginase 1)
- ARSA (arylsulfatase A)
- ATN1 (atrophin 1)
- ATP10B (ATPase phospholipid transporting 10B (putative))
- BMP7 (bone morphogenetic protein 7)
- CCKAR (cholecystokinin A receptor)
- CCNP (cyclin P)
- CD1A (CD1a molecule)
- CD200 (CD200 molecule)
- CD86 (CD86 molecule)
- CHI3L2 (chitinase 3 like 2)
- CHN2 (chimerin 2)
- CHRM4 (cholinergic receptor muscarinic 4)
- CHRNA2 (cholinergic receptor nicotinic alpha 2 subunit)
- CIDEB (cell death inducing DFFA like effector b)
- CIITA (class II major histocompatibility complex transactivator)
- CLDN18 (claudin 18)
- CNGB3 (cyclic nucleotide gated channel subunit beta 3)
- CNMD (chondromodulin)
- COL1A1 (collagen type I alpha 1 chain)
- CRTC1 (CREB regulated transcription coactivator 1)
- DRD2 (dopamine receptor D2)
- ECPAS (Ecm29 proteasome adaptor and scaffold)
- FCGR2C (Fc gamma receptor IIc (gene/pseudogene))
- FGFR3 (fibroblast growth factor receptor 3)
- FSCN3 (fascin actin-bundling protein 3)
- FXYD7 (FXYD domain containing ion transport regulator 7)
- GAB1 (GRB2 associated binding protein 1)
- GGT1 (gamma-glutamyltransferase 1)
- GRIA4 (glutamate ionotropic receptor AMPA type subunit 4)
- GRK3 (G protein-coupled receptor kinase 3)
- HPS1 (HPS1 biogenesis of lysosomal organelles complex 3 subunit 1)
- IGLL1 (immunoglobulin lambda like polypeptide 1)
- ITGA7 (integrin subunit alpha 7)
- JRK (Jrk helix-turn-helix protein)
- KCNJ15 (potassium inwardly rectifying channel subfamily J member 15)
- KEL (Kell metallo-endopeptidase (Kell blood group))
- KIR2DL5A (killer cell immunoglobulin like receptor, two Ig domains and long cytoplasmic tail 5A)
- KRT33A (keratin 33A)
- LEPR (leptin receptor)
- LOC100131510
- LRRN3 (leucine rich repeat neuronal 3)
- LYRM9 (LYR motif containing 9)
- MAP7D3 (MAP7 domain containing 3)
- MUC3B (mucin 3B, cell surface associated)
- NECAB2 (N-terminal EF-hand calcium binding protein 2)
- NFKB2 (nuclear factor kappa B subunit 2)
- NR4A1 (nuclear receptor subfamily 4 group A member 1)
- NRIP3 (nuclear receptor interacting protein 3)
- ODAD2 (outer dynein arm docking complex subunit 2)
- PART1 (prostate androgen-regulated transcript 1)
- PCDHGA10 (protocadherin gamma subfamily A, 10)
- PDE2A (phosphodiesterase 2A)
- PHOX2B (paired like homeobox 2B)
- PLA2G1B (phospholipase A2 group IB)
- PPBP (pro-platelet basic protein)
- PPIL2 (peptidylprolyl isomerase like 2)
- PTGDS (prostaglandin D2 synthase)
- RDH8 (retinol dehydrogenase 8)
- RERE (arginine-glutamic acid dipeptide repeats)
- RIMS3 (regulating synaptic membrane exocytosis 3)
- RNASE1 (ribonuclease A family member 1, pancreatic)
- RPL10L (ribosomal protein L10 like)
- RRP12 (ribosomal RNA processing 12 homolog)
- RYR1 (ryanodine receptor 1)
- SC5D (sterol-C5-desaturase)
- SCN10A (sodium voltage-gated channel alpha subunit 10)
- SDHD (succinate dehydrogenase complex subunit D)
- SH3BP1 (SH3 domain binding protein 1)
- SIGLEC7 (sialic acid binding Ig like lectin 7)
- SLC16A5 (solute carrier family 16 member 5)
- SLC25A30 (solute carrier family 25 member 30)
- SLC49A3 (solute carrier family 49 member 3)
- SMG7-AS1 (SMG7 antisense RNA 1)
- SNAI1 (snail family transcriptional repressor 1)
- SNTB1 (syntrophin beta 1)
- SPO11 (SPO11 initiator of meiotic double strand breaks)
- SSX1 (SSX family member 1)
- STAT2 (signal transducer and activator of transcription 2)
- SYT5 (synaptotagmin 5)
- TBCD (tubulin folding cofactor D)
- TBX5 (T-box transcription factor 5)
- TESC (tescalcin)
- THRB (thyroid hormone receptor beta)
- TM6SF2 (transmembrane 6 superfamily member 2)
- TNFRSF4 (TNF receptor superfamily member 4)
- TNFRSF9 (TNF receptor superfamily member 9)
- TNS1 (tensin 1)
- TPSAB1 (tryptase alpha/beta 1)
- TRD (T cell receptor delta locus)
- VCL (vinculin)
- WDR59 (WD repeat domain 59)

Decreased expression (100):
- RIOX1 (ribosomal oxygenase 1)
- JMJD1C (jumonji domain containing 1C)
- ZNF7 (zinc finger protein 7)
- CENPC (centromere protein C)
- KIAA0232 (KIAA0232)
- TBCC (tubulin folding cofactor C)
- ZC3H4 (zinc finger CCCH-type containing 4)
- TRIM32 (tripartite motif containing 32)
- MORC3 (MORC family CW-type zinc finger 3)
- NDC80 (NDC80 kinetochore complex component)
- OBI1 (ORC ubiquitin ligase 1)
- CHD1 (chromodomain helicase DNA binding protein 1)
- RNF113A (ring finger protein 113A)
- PTRH2 (peptidyl-tRNA hydrolase 2)
- ADM (adrenomedullin)
- RNF139 (ring finger protein 139)
- COA7 (cytochrome c oxidase assembly factor 7)
- SCO2 (synthesis of cytochrome C oxidase 2)
- PLEKHF2 (pleckstrin homology and FYVE domain containing 2)
- RSBN1 (round spermatid basic protein 1)
- PCF11 (PCF11 cleavage and polyadenylation factor subunit)
- CDR2 (cerebellar degeneration related protein 2)
- RANBP6 (RAN binding protein 6)
- TYW2 (tRNA wybutosine-synthesizing protein 2)
- ZBTB24 (zinc finger and BTB domain containing 24)
- KMT5B (lysine methyltransferase 5B)
- DNAJB1 (DnaJ heat shock protein family (Hsp40) member B1)
- TOB1 (transducer of ERBB2, 1)
- IP6K2 (inositol hexakisphosphate kinase 2)
- BRIX1 (biogenesis of ribosomes BRX1)
- PNRC2 (proline rich nuclear receptor coactivator 2)
- GEMIN4 (gem nuclear organelle associated protein 4)
- NDST2 (N-deacetylase and N-sulfotransferase 2)
- HAUS3 (HAUS augmin like complex subunit 3)
- GTF2B (general transcription factor IIB)
- SMG8 (SMG8 nonsense mediated mRNA decay factor)
- ZNF175 (zinc finger protein 175)
- HJURP (Holliday junction recognition protein)
- EIF2AK3 (eukaryotic translation initiation factor 2 alpha kinase 3)
- ZNF329 (zinc finger protein 329)
- ZNF217 (zinc finger protein 217)
- MRM3 (mitochondrial rRNA methyltransferase 3)
- MAD2L1BP (MAD2L1 binding protein)
- MED17 (mediator complex subunit 17)
- RGS2 (regulator of G protein signaling 2)
- LEMD3 (LEM domain containing 3)
- RDH14 (retinol dehydrogenase 14)
- FADD (Fas associated via death domain)
- RBM7 (RNA binding motif protein 7)
- SOX9 (SRY-box transcription factor 9)
- SLC38A2 (solute carrier family 38 member 2)
- DUSP11 (dual specificity phosphatase 11)
- FASTKD5 (FASTK mitochondrial RNA regulator 5)
- KLHL21 (kelch like family member 21)
- PPP1R10 (protein phosphatase 1 regulatory subunit 10)
- DNAAF2 (dynein axonemal assembly factor 2)
- ZNF443 (zinc finger protein 443)
- NFE2L2 (NFE2 like bZIP transcription factor 2)
- ASAP1-IT1 (ASAP1 intronic transcript 1)
- TEFM (transcription elongation factor, mitochondrial)
- E2F6 (E2F transcription factor 6)
- NKRF (NFKB repressing factor)
- ERCC6L (ERCC excision repair 6 like DNA helicase)
- BYSL (bystin like)
- CLP1 (cleavage factor polyribonucleotide kinase subunit 1)
- RPP38 (ribonuclease P/MRP subunit p38)
- HSPA1A (heat shock protein family A (Hsp70) member 1A)
- ARF6 (ARF GTPase 6)
- ZCCHC10 (zinc finger CCHC-type containing 10)
- TBX3 (T-box transcription factor 3)
- CDCA4 (cell division cycle associated 4)
- DUSP6 (dual specificity phosphatase 6)
- GPR87 (G protein-coupled receptor 87)
- VANGL1 (VANGL planar cell polarity protein 1)
- ADRB2 (adrenoceptor beta 2)
- NXT1 (nuclear transport factor 2 like export factor 1)
- FAM53C (family with sequence similarity 53 member C)
- AAR2 (AAR2 splicing factor)
- RIOK2 (RIO kinase 2)
- YRDC (yrdC N6-threonylcarbamoyltransferase domain containing)
- UTP3 (UTP3 small subunit processome component)
- ZBED5 (zinc finger BED-type containing 5)
- DKK1 (dickkopf Wnt signaling pathway inhibitor 1)
- TRIB1 (tribbles pseudokinase 1)
- ZNF184 (zinc finger protein 184)
- BCAR3 (BCAR3 adaptor protein, NSP family member)
- ZCCHC8 (zinc finger CCHC-type containing 8)
- HAS2 (hyaluronan synthase 2)
- CCN1 (cellular communication network factor 1)
- URB2 (URB2 ribosome biogenesis homolog)
- TAF5 (TATA-box binding protein associated factor 5)
- ZNF165 (zinc finger protein 165)
- ZNF586 (zinc finger protein 586)
- FOSL1 (FOS like 1, AP-1 transcription factor subunit)
- NRBF2 (nuclear receptor binding factor 2)
- VCPKMT (valosin containing protein lysine methyltransferase)
- MGA (MAX dimerization protein MGA)
- IER5 (immediate early response 5)
- FBXO5 (F-box protein 5)
- MPHOSPH10 (M-phase phosphoprotein 10)

Set: 0175029-0000-3691
